Organism: Homo sapiens
Source: Enrichr library LINCS L1000 Chem Pert
Set type: genes differentially expressed after treatment with a drug or compound
Resource: https://clue.io/

Up-regulated or higher (13):
- COL4A3 (collagen type IV alpha 3 chain)
- FSD1 (fibronectin type III and SPRY domain containing 1)
- KIRREL1 (kirre like nephrin family adhesion molecule 1)
- ITGA2B (integrin subunit alpha 2b)
- CLCNKB (chloride voltage-gated channel Kb)
- ATP6V0C (ATPase H+ transporting V0 subunit c)
- PPP1R14B (protein phosphatase 1 regulatory inhibitor subunit 14B)
- INF2 (inverted formin 2)
- STX1A (syntaxin 1A)
- TM4SF1 (transmembrane 4 L six family member 1)
- NFKBIB (NFKB inhibitor beta)
- RMC1 (regulator of MON1-CCZ1)
- NFIB (nuclear factor I B)

Down-regulated or lower (6):
PDIA6 GATD3 GTF2H3 MMP1 CD164 CFAP298

Set: CPC006 HCC515 24H-BRD-K35716340-12.0
